Organism: Homo sapiens
Source: Harmonizome dataset Tahoe Therapeutics Tahoe 100M Perturbation Atlas
Set type: drug perturbation
Association: gene-drug perturbation associations by differential expression of gene following drug perturbation
Measurement: gene expression by RNA-seq

Increased expression (100):
GRAMD1B PDE4D PM20D1 ROBO2 THSD4 DOCK4 FTH1 FNDC3B SMOC1 SAMD4A ARHGAP26 DST WWOX MAML3 SVIL IMMP2L PHLDB2 NEGR1 HSP90AA1 PDLIM5 TPM3 SEMA3C VPS13B BNIP3L RAD51B
NFAT5 GLIS3 FMNL2 MACF1 HIVEP2 KYNU MCL1 DOCK5 TTC28 ASAP1 BICC1 TBC1D8 HNRNPC CMIP ITGA2 PTPRG KTN1 MSN CCNL1 UTRN EFNA5 SHANK2 CITED2 PITPNC1 GBE1
BRD2 PDE10A ARIH1 AGAP1 HDAC9 HSP90AB1 PLS3 MGAT5 MKLN1 TBC1D5 NTN4 ITGB1 EDIL3 GALNT2 NEDD4L PCBP2 IL6 SFPQ NR4A2 LRBA GLS2 TEAD1 TRAPPC9 POTEF ASH1L
CRIM1 FOS ZBTB20 FAM107B LRMDA EIF4G3 SIK3 RTN4 SMYD3 VEGFC IGFBP3 RABGAP1L BASP1 MTHFD2L EIF4G1 FOXP1 LOC102724023 ABL2 NEBL PLOD2 TPM1 FHIT LDHA NBEAL1 MYADM

Decreased expression (100):
- MT2A (metallothionein 2A)
- HSPA5 (heat shock protein family A (Hsp70) member 5)
- VIM (vimentin)
- TMSB10 (thymosin beta 10)
- PTMA (prothymosin alpha)
- AKAP12 (A-kinase anchoring protein 12)
- EIF1 (eukaryotic translation initiation factor 1)
- RPL23 (ribosomal protein L23)
- TPT1 (tumor protein, translationally-controlled 1)
- RPL19 (ribosomal protein L19)
- IER3 (immediate early response 3)
- TFPI2 (tissue factor pathway inhibitor 2)
- COXFA4L3 (cytochrome c oxidase associated subunit FA4L3)
- RPS21 (ribosomal protein S21)
- RPL35A (ribosomal protein L35a)
- GAPDH (glyceraldehyde-3-phosphate dehydrogenase)
- RPS8 (ribosomal protein S8)
- RPLP1 (ribosomal protein lateral stalk subunit P1)
- TM4SF1 (transmembrane 4 L six family member 1)
- AHNAK (AHNAK nucleoprotein)
- RPS29 (ribosomal protein S29)
- S100A10 (S100 calcium binding protein A10)
- CALM2 (calmodulin 2)
- RPS6 (ribosomal protein S6)
- ACTG1 (actin gamma 1)
- RPL31 (ribosomal protein L31)
- CAVIN1 (caveolae associated protein 1)
- CYP1B1 (cytochrome P450 family 1 subfamily B member 1)
- RPS24 (ribosomal protein S24)
- RPL34 (ribosomal protein L34)
- RPS23 (ribosomal protein S23)
- RPS25 (ribosomal protein S25)
- RPL36 (ribosomal protein L36)
- FTL (ferritin light chain)
- YWHAZ (tyrosine 3-monooxygenase/tryptophan 5-monooxygenase activation protein zeta)
- RPS27A (ribosomal protein S27a)
- SERF2 (small EDRK-rich factor 2)
- RPL38 (ribosomal protein L38)
- SF3B2 (splicing factor 3b subunit 2)
- RPL37A (ribosomal protein L37a)
- ARL6IP1 (ARL6 interacting reticulophagy regulator 1)
- RPS19 (ribosomal protein S19)
- RPS11 (ribosomal protein S11)
- RPL26 (ribosomal protein L26)
- SCD (stearoyl-CoA desaturase)
- RAD21 (RAD21 cohesin complex component)
- RPS15 (ribosomal protein S15)
- YWHAE (tyrosine 3-monooxygenase/tryptophan 5-monooxygenase activation protein epsilon)
- KDM3A (lysine demethylase 3A)
- TOP2A (DNA topoisomerase II alpha)
- MYL12B (myosin light chain 12B)
- RPLP2 (ribosomal protein lateral stalk subunit P2)
- HSP90B1 (heat shock protein 90 beta family member 1)
- LGALS1 (galectin 1)
- KPNB1 (karyopherin subunit beta 1)
- AP2B1 (adaptor related protein complex 2 subunit beta 1)
- RPL12 (ribosomal protein L12)
- RBM39 (RNA binding motif protein 39)
- BHLHE40 (basic helix-loop-helix family member e40)
- KLF6 (KLF transcription factor 6)
- NAP1L1 (nucleosome assembly protein 1 like 1)
- S100A6 (S100 calcium binding protein A6)
- RSL1D1 (ribosomal L1 domain containing 1)
- HNRNPH1 (heterogeneous nuclear ribonucleoprotein H1)
- RPL4 (ribosomal protein L4)
- RPL11 (ribosomal protein L11)
- RPS27 (ribosomal protein S27)
- SLC25A37 (solute carrier family 25 member 37)
- NPM1 (nucleophosmin 1)
- HLA-E (major histocompatibility complex, class I, E)
- PPIB (peptidylprolyl isomerase B)
- SLC38A2 (solute carrier family 38 member 2)
- RPL8 (ribosomal protein L8)
- RPLP0 (ribosomal protein lateral stalk subunit P0)
- YWHAB (tyrosine 3-monooxygenase/tryptophan 5-monooxygenase activation protein beta)
- PFDN2 (prefoldin subunit 2)
- MAPK8 (mitogen-activated protein kinase 8)
- FUS (FUS DNA/RNA binding protein)
- ATP5F1E (ATP synthase F1 subunit epsilon)
- HLA-B (major histocompatibility complex, class I, B)
- GLG1 (golgi glycoprotein 1)
- CANX (calnexin)
- HMGB1 (high mobility group box 1)
- TAF15 (TATA-box binding protein associated factor 15)
- RPL32 (ribosomal protein L32)
- RPL7 (ribosomal protein L7)
- RPS17 (ribosomal protein S17)
- SLC38A1 (solute carrier family 38 member 1)
- GNAS (GNAS complex locus)
- CCT5 (chaperonin containing TCP1 subunit 5)
- SRP14 (signal recognition particle 14)
- ARPC2 (actin related protein 2/3 complex subunit 2)
- H1-0 (H1.0 linker histone)
- RPL37 (ribosomal protein L37)
- RPS10 (ribosomal protein S10)
- YME1L1 (YME1 like 1 ATPase)
- MYL12A (myosin light chain 12A)
- RPL10A (ribosomal protein L10a)
- GARS1 (glycyl-tRNA synthetase 1)
- ANXA2 (annexin A2)

Set: Retinoic acid_NCI-H2030
Retinoic acid perturbation in NCI-H2030 cell line (Tahoe Therapeutics)
